Absolute Gut Varies Predicts GSE104871 6
Mus musculus, Enrichr library RNAseq Automatic GEO Signatures Mouse

Study: GSE104871
Set type: genes differentially expressed between conditions of a GEO RNA-seq study

Up-regulated or higher (250):
Arl2bp, AC244694.1, Ush1c, Stk10, Mt1, Map3k6, Cimap1b, Cyp4f14, Plscr4, Fis1, Lin7b, Plekhg6, Upk1a, Ulk3, Ube2q1, Slc5a1, Nlrp9b, Nfkb1, Prmt9, Per3, Slc2a4, Spint1, Pstpip2, Osbpl3, Them4,
Ppl, Slc13a2, Tdrd7, Mlxipl, Nae1, Rab4a, Thnsl2, Ciart, Kctd2, Thap12, Smim22, Mep1a, Cyp2d34, Kcnip1, Slc2a9, Calml4, Mtrf1l, Scnn1g, Crlf3, Cers2, Cebpg, Fam76a, Zfp276, Smim24, Epha1,
Msl1, Gm19684, Srek1ip1, Wnt9a, GM42742, Tiam2, Per2, Dnaja1, Ccdc187, H2-T13, Nherf4, Tmem243, Enpep, Relb, Saa1, Syf2, Ccdc107, Ikbke, Cbx3-ps7, Dll1, Ace2, Trim65, Gm44511, Saa2, Rab33a,
Add3, Cryzl1, Rab3b, Coprs, Neurl3, Nmi, Cfb, Zfhx4, Anpep, Stmnd1, Arhgef26, Stap2, Eif4ebp3, Myo1a, Cyp2d9, Itpripl2, Lrat, Acyp2, Dpp4, Cnst, Coch, Prss32, Slc6a20b, Rnf13, Atg16l2,
Per1, Gmip, Bend7, Mcpt2, Cdk11b, G6pc1, Cyp2d41-ps, Erlin1, Fhit, Rbsn, Slc25a44, Mov10, Slc3a1, Cobl, Fkbp5, Aldob, Cndp2, Sell, Snapc5, Mt2, Cdyl, Aamdc, Epb41l3, Smim15, Slc22a4,
Nr1h3, Phldb1, Adprm, Slc51b, Sh2b1, Fbxo25, Bmper, Ccl22, Taf9, Serpinb1a, Zfp53, Zfyve21, Gsdme, Bid, Msra, Akr1c14, Cyp4v3, Adamtsl5, Smpd2, Mllt10, Abcc9, Zc3h3, Mb21d2, Ttc36, Gata5,
Tldc2, Adap1, Plcb3, Hr, Surf2, Cd82, Eci3, Tpk1, Apoc3, Ngef, Oaf, Rexo4, Mtrnr2l7, Ap4s1, Cntn3, Ascl2, Tle3, Cyp2d40, Fabp6, Bmp1, Ppfia3, Slc49a3, Top1, Fahd1, Gramd1b,
C9, Zbtb32, Tmem150b, Tcim, Mcpt1, Arhgap27, Ints8, Dgkq, Anxa7, Cipc, Phgr1, Eps8l2, Mocs2, Hectd2, Slc6a20a, Pex11a, Igsf9, Rasa3, Calcb, Cideb, Col6a4, Dbp, Gdf5, Npr1, Ankrd12,
Cnih4, Drc8, Plcd1, Max, Tef, Ccdc116, Nckap5, Chordc1, Rbm24, Mrps31, Ankrd40cl, Flacc1, Ighv8-5, Tgtp1, Pin4, Rhbdf1, Nefl, Iyd, Tchh, H2-T25, Cyp2d26, Nt5c, Slc39a14, Fam98c, H2-T7,
Slc22a21, Slc16a5, Il33, Degs2, Tymp, Gmfb, Ccdc25, Hacl2, Ptk6, Tubal3, Zfp759, Mroh6, P2ry2, Tmem255a, Tesk2, Anxa2, Gcg, Lxn, Lgals8, Sgk2, Atat1, Gask1a, Snx22, Ctla2a, Tbc1d10c

Down-regulated or lower (250):
Adamts17 Hdlbp Osbpl9 Carhsp1 Ceacam1 Ca11 Arl4a Golt1b Ssr4 Snd1 Nectin1 Insig1 Smim33 Scnn1b Upb1 Mycbpap Manf Pof1b Mup-ps23 Pdia6 Yipf3 Aldh3b2 Spef1 Spcs3 Ces2a
Tram1 Akap19 Ncapd2 Chpf Lpin1 Pld3 Eif2ak3 Prss53 Fbxw22 Gga2 Stt3a Map7 Aldh18a1 Naga Sgms1 Scarb1 Tspan3 Zfp820 Krt87 Morc4 Hapln4 Chid1 Pcyox1l Pomt2 Pfkfb4
Nfil3 Lss Top2a Ly6g6f Slc46a1 Arel1 Slc39a11 Stk39 Edem2 Asns Sh2d7 Rnf26 Impdh1 Tmed3 H1f0 Acsl4 Gm20422 Rgl3 Mapk13 Hspa5 Bglap3 Sec61a1 Chlsn Tle6 Uhrf1
Sars1 Spire2 Gorasp2 Unc5cl Tmem140 Slc2a8 Atg13 Abcb9 Rpn2 Mydgf Oas1a Tspan6 Crlf1 Gmds Pla2g10 Gstm1 E2f8 Pdia4 Tor3a Golm1 Zbp1 P4hb Ly6c2 Ctsz Cpne2
Mastl Naglu Dpysl2 Cdk5rap2 Stk38l Pabpc4 Cldn23 Gpt2 Creld2 Cyb561 R3hdm4 Slc35b2 Agbl2 Gde1 Prcp Vstm5 Ypel2 Spns2 Ppy Ldlr Celsr1 Slc38a10 Fam107b Cep72 Smox
Nrip1 Tmed9 Ifit1 Sprr2a3 Pard3 Wdr90 Gstt2 Ppm1h Ctsl Tm9sf4 Ncapg2 Adam15 Ppp1r3b Strip2 H6pd Guk1 C1galt1 Pck2 Bkgd Gstm5 Selenom Sil1 Pola1 Tc2n Npas2
Vill Mogs Hyou1 Slc66a2 Slc1a4 Uggt1 Atad2 Fam174b Akr1b8 Slc10a7 Tmem135 Sptssb Golph3 Liph Lmf1 Clspn Nkpd1 H2-Q1 Acacb Lrrc8d Plod1 Serinc2 Gaa H13 Dmp1
Rab25 Cdcp1 Gstt3 Saraf Ttc39b Smad7 Serp1 Rdh11 Plk4 Pkdrej Edem1 Abhd17b Dmbt1 Aacs 1810049J17Rik Ssr3 Tox3 Lrrc66 Lig1 Cnnm2 Prkcsh Por Trpm5 Ddost Macc1
Ergic1 Fkbp11 Trim72 Slc31a1 Gch1 Clca1 Stil Pole Gpr20 Kif11 Cars1 Dhx32 Rsad2 Azgp1 Wfdc18 Pla2g2a Mgat4a Bco2 Dpp7 Fam13a Rpn1 Ssr1 Matk Samd12 Urah
Trappc9 Iqgap3 Zfand2a Pglyrp1 Dap Grpr Nt5dc2 Sp2 Sdf2l1 Kntc1 Ptp4a3 Ern1 Pik3r5 Fndc3b Phf11b Shf Galntl6 Jun Ttyh1 Zfand5 Ybx3 Pip5k1b Pyy Cyp2c55 Slc35a2
